Gene list: CPC005 PC3 24H-l-168,049-10.0
Species: Homo sapiens
Database: Enrichr library LINCS L1000 Chem Pert
Set type: genes differentially expressed after treatment with a drug or compound
Resource: https://clue.io/

Up-regulated or higher (26):
- ABCA5 (ATP binding cassette subfamily A member 5)
- ACKR4 (atypical chemokine receptor 4)
- ADAM28 (ADAM metallopeptidase domain 28)
- ADAMTS7 (ADAM metallopeptidase with thrombospondin type 1 motif 7)
- AFM (afamin)
- AOX1 (aldehyde oxidase 1)
- ARID4B (AT-rich interaction domain 4B)
- ASMT (acetylserotonin O-methyltransferase)
- ASRGL1 (asparaginase and isoaspartyl peptidase 1)
- BAZ2A (bromodomain adjacent to zinc finger domain 2A)
- BCKDK (branched chain keto acid dehydrogenase kinase)
- BCR (BCR activator of RhoGEF and GTPase)
- BET1 (Bet1 golgi vesicular membrane trafficking protein)
- CALU (calumenin)
- CCL5 (C-C motif chemokine ligand 5)
- CPNE6 (copine 6)
- CTTN (cortactin)
- DLEC1 (DLEC1 cilia and flagella associated protein)
- EHMT1 (euchromatic histone lysine methyltransferase 1)
- ERLIN1 (ER lipid raft associated 1)
- FHL2 (four and a half LIM domains 2)
- FUBP1 (far upstream element binding protein 1)
- GYG2 (glycogenin 2)
- MAGEB2 (MAGE family member B2)
- RECK (reversion inducing cysteine rich protein with kazal motifs)
- UCP3 (uncoupling protein 3)

Down-regulated or lower (8):
DHDDS, CHRNA3, WSB1, CLEC1B, APOA1, ITCH, RASA1, ALDOA
